Famciclovir-1200 mg/kg in Saline-Rat-Spleen-1d
Rattus norvegicus, Enrichr library DrugMatrix

Set type: genes differentially expressed in rat or human cells and tissues after a compound
Resource: https://ntp.niehs.nih.gov/drugmatrix/

Up-regulated or higher (317):
Acp5, Acta2, Adgre5, Adora1, Adprs, Akr1a1, Aldh16a1, Anapc11, Apoa1, Apoe, Arap1, Arfgef1, Arhgap45, Arhgdib, Asxl1, Atp5f1c, Atp5f1d, Atp5mc2, Atp6v1c1, Bach1, Bcas2, Bcr, Bin1, Bloc1s2, Bms1,
Bpgm, Bsg, C1qb, C1qc, C20h6orf136, Capg, Cc2d1b, Ccdc47, Cd320, Cd37, Cd44, Cd63, Cdipt, Chd3, Chd4, Cish, Clic2, Clic5, Clu, Clybl, Cmpk1, Cmtm7, Cnp, Coa5, Copa,
Copb2, Cops9, Copz1, Coro1b, Cotl1, Cox7a2l, Crtc2, Csrp1, Ctdsp1, Ctss, Ctsz, Cuta, Cxcl10, Cxcl12, Cyb561a3, Cybc1, Dazap1, Degs1, Dek, Dennd4b, Dhrs1, Dnase1l3, Dock8, Dohh, Dpp7,
Dusp2, Echdc2, Eef1g, Eef2, Eif3g, Ercc3, Erp29, Ets1, Exoc3l4, Fam111a, Fbln5, Fbxl5, Fbxw11, Fcgr3a, Fcmr, Fcna, Fermt3, Fgl2, Flna, Fmnl1, Foxn3, Fuca1, Furin, Fxyd2, Fzd5,
Gda, Gga3, Git2, Glmp, Gnb1, Grn, Gss, Gsta2, Hal, Hfe, Hipk1, Hmox1, Hnrnpa1, Hnrnpf, Hspa8, Iah1, Ibsp, Ifrd2, Il16, Il2rg, Inhbe, Ipo7, Iqgap3, Isyna1, Itgb2,
Itm2c, Jak3, Kansl2, Kcna2, Kdelr1, Khk, Pnp, Kmt2b, Kmt5c, Lamp1, Lamtor1, Lck, Lcp1, Limd2, LOC366772, LOC641523, LOC685548, Lrba, Lrp1, Lsp1, Ltbp4, Ly86, Map2k5, Mast3, Mbd3,
Mcpt1, Mesd, Mfge8, Mmp2, Mpp1, Mrfap1, Mrpl17, Myadm, Myh9, Nap1l4, Ncln, Ndufs7, Nedd4, Ngdn, Nherf1, Nlgn2, Nop53, Notch1, Npc2, Npm1, Nr1h3, Nsa2, Nubp1, Nudt16l1, Numa1,
Nup153, Orm1, Ostf1, Otud3, Oxa1l, Padi3, Pdia3, Per1, Pgap6, Pgls, Pik3cd, Pkdcc, Pklr, Plac8, Plcg2, Plec, Pnrc1, Pnrc2, Polr2c, Ppan, Ppdpf, Ppp1ca, Ppp1cc, Ppp1r12c, Ppp1r18,
Prdx1, Prelid1, Prex1, Prf1, Prkd2, Psma2, Psmb10, Psmb3, Psmb7, Psmb9, Psmc2, Psmc4, Psmd13, Psmd3, Psmd4, Psme1, Ptp4a3, Pts, Pttg1ip, Puf60, Pycard, Rab4b, Rack1, Rad23b, Rai14,
Rarres2, Rasa3, Rassf5, Rexo2, Rfc1, RGD1561181, Rgr, Rhoc, Rhog, Rnaset2, Rpl10, Rpl10a, Rpl12, Rpl21, Rpl29, Rpl32, Rpl39, Rps10, Rps11, Rps15, Rps17, Rps19, Rps20, Rps3a, Rps6,
Rraga, RT1-DMa, RT1-DMb, S100a4, Sae1, Samm50, Sdf2l1, Sdhb, Selenop, Selenow, Septin1, Septin4, Serping1, Sert1, Sft2d1, Shisa5, Slc45a3, Slc48a1, Slc6a18, Slc7a7, Slpi, Smad5, Smco4, Smpd1, Snn,
Snrnp200, Snw1, Snx5, Sp140, Sparc, Spcs3, Srm, Srp68, Srsf5, Stmp1, Swi5, Syk, Tagln, Taldo1, Terf2ip, Thpol1, Tln1, Tmcc2, Tmem176a, Tmem223, Tmem41a, Tnip1, Tns1, Tpt1, Trak2,
Trim28, Trrap, Tsc22d1, Tubb5, Ube2z, Ubqln4, Ubr4, Ucp2, Unc45a, Vcam1, Vps29, Vsir, Wbp2, Wipf1, Ypel3, Zeb1, Zfp410

Down-regulated or lower (283):
Shmt2, Vamp4, Cdca4, Popdc2, Ncapd2, Arl2bp, Jmjd1c, HIAT1, Ppp1cb, Atp6ap2, Selenof, Arf4, Kdelr2, Clec4a3, Fundc1, Rbbp6, Minpp1, Man1a1, Rita1, Ahcy, Hk1, Urod, Sertad2, Cdk1, Emb,
Fam193b, Uhrf2, Trappc13, Dyrk2, Tuba1b, Atp6v0b, Maf, Pgk1, Rbis, Cd74, Mrps5, Mki67, LOC120102456, Ciao2b, RGD1564906, Plcg1, Stk38, Rnpc3, Tnfsf13, Erap1, Cltc, Hspe1, Rps7-ps20, Ccl6, Eif4e,
Xpo7, Snrpb, Slc40a1, Ccnt2, Btbd10, Cic, Uqcrh, Sorbs1, Dhx38, Zfp36l1, Fth1, Rbm25, Nipsnap3a, Jchain, Wdr1, Serbp1, Cs, Hmga2, Cblb, Tgoln2, Pon2, Abhd8, Chmp5, Reck, Dync1i2,
Mta2, Ube2b, Cpeb4, Qki, Ndufa5, Skap2, Itpa, Tcf7, Actr10, Trim27, Nufip1, Mgp, Vdac3, Ctla2a, Ankrd10, Park7, Hdip1, Hmgn1, Cxxc5, Racgap1, Trim5, Katnbl1, Dusp7, Anp32e, Acaa2,
Psmd2, Brk1, Chst10, Smap2, Ankmy2, Nup93, Adora3, Vdac2, Ddx6, Txn1, Hmbs, Ywhae, Rps5, Mthfd2, Kmt2c, Nxt1, Pacc1, Tcp1, Psmb4, Rbm3, Nfe2, Arl8b, Zfc3h1, Eef1b2, Marcks,
Atp5f1a, Usp18, Ptpn6, Ranbp9, Gadd45a, Ptpn11, Atg12, Guk1, Rpl13a, Ceacam9, Clcn1, Klc1, Gmfg, Ssr2, Pabir1, Orc6, Ldhal1, Lsm5, Glod5, Nme2, Samd9, Tmod1, Hif1a, Snrpel1, Tubb4b,
Marchf6, Ypel4, G3bp2, Cdh1, Ppp1r9b, Clns1a, Rbbp7, Cks2, Phb2, Uba2, Ikzf5, B3GNT1, Prps1, Pecr, Vegfa, Serp1, Dhrs11, Stmn1, Ran, Cr1l, Pdcd6ip, Fam174a, Cdk11bl1, Son, LOC690109,
Rapsn, Usp33, Tmem256, Rab5if, Pcbp1, Vdr, Tacr1, Mxd4, Abi1, Stradb, Pmpca, Lyz2, Glul, Slc7a12, Npy, Fmnl2, Tmem50a, Il18, Chchd3, Asic3, Mmp14, Snrnp27, Tagln2, Hrg, Mknk1,
Rsad2, Rpl6, Stt3b, Casp2, Haus4, Clta, Rmi1, Lypla2, Syvn1, Ca2, Alad, Rpsa, Msl1, Atp2b1, Oas1k, Gpcpd1, Tmpo, Mphosph8, Nup107, Rnase4, Kmt5a, Hnrnpm, Churc1, Hmgb1, Tceanc2,
Cxcl11, Psme2, Rpl35a, Dnajc9, Mier1, Trnt1, Adsl, Ybx3, Gins1, Hypk, Ankrd13c, Zc3h15-ps3, Tsc22d4, Usp14, Bkgd, Ccna2, Cdc50a, Rps8, Ube2j2, Vps51, Tfrc, Bnip3l, Cdkn2c, Incenp, Bzw2,
C1h9orf40, Acd, Tspan3, Ubl3, Rnasek, Ghdc, Mfn2, Ptcd3, Sdcbp, Nup210, Hnrnpk, Cbfb, Zfand6, Krcc1, Serpini2, Arrb2, Auh, Cnot10, Prr13, Memo1, Cops2, Alas2, Baat, Tceal8, Ip6k1,
Sf3b2, Irf7, Ece1, Dnaja2, Zfp638, Slc30a9, C1qbp, Timm10
